Organism: Homo sapiens
Source: Harmonizome dataset Carcinogenome Chemical Perturbation Carcinogenicity Signatures
Set type: small molecule perturbation
Association: gene-small molecule perturbation associations by differential expression of gene following small molecule perturbation
Measurement: gene expression by L1000 assay

Increased expression (45):
GSTZ1, CHN1, CYCS, CLPX, ADRB2, CIAO3, MYLK, ST3GAL5, SSBP2, MLLT11, EPHB2, DYNLT3, CDPF1, PRR15L, PEX11A, GPER1, TIAM1, CDK19, CNPY3, NMU, PMM2, CDCA4, CCL2, EDN1, LMO3,
GPR15, NOTCH1, PLOD3, ATP1B3, NKX2-1, ZNF589, DNAJB2, SFTPB, IER3, KRT81, CCP110, DDX42, TSHR, TLR4, SOCS2, IKZF1, HMBOX1, FAAP24, PSMB8, TNFRSF8

Decreased expression (28):
- ZNF586 (zinc finger protein 586)
- TCERG1 (transcription elongation regulator 1)
- TLE1 (TLE family member 1, transcriptional corepressor)
- NR2F6 (nuclear receptor subfamily 2 group F member 6)
- FIS1 (fission, mitochondrial 1)
- CCNB2 (cyclin B2)
- OXA1L (OXA1L mitochondrial inner membrane insertase)
- FBXL12 (F-box and leucine rich repeat protein 12)
- CASP3 (caspase 3)
- NKG7 (natural killer cell granule protein 7)
- CHIC2 (cysteine rich hydrophobic domain 2)
- DDIT4 (DNA damage inducible transcript 4)
- DNAJB6 (DnaJ heat shock protein family (Hsp40) member B6)
- SLC35F2 (solute carrier family 35 member F2)
- CLDN10 (claudin 10)
- TXNDC9 (thioredoxin domain containing 9)
- IDH1 (isocitrate dehydrogenase (NADP(+)) 1)
- MAPK13 (mitogen-activated protein kinase 13)
- CITED2 (Cbp/p300 interacting transactivator with ED-rich tail 2)
- MAP4K4 (mitogen-activated protein kinase kinase kinase kinase 4)
- TCTN1 (tectonic family member 1)
- IDO1 (indoleamine 2,3-dioxygenase 1)
- ZFTA (zinc finger translocation associated)
- GNLY (granulysin)
- AQP5 (aquaporin 5)
- TTC38 (tetratricopeptide repeat domain 38)
- ZNF134 (zinc finger protein 134)
- ZW10 (zw10 kinetochore protein)

Set: CRCGN008_HEPG2_24H:O20
1-hydroxyanthraquinone 20.0 um perturbation at 24 h in HEPG2 (Carcinogenome)
